# CPC006 RMUGS 6H-ku 0060648 trihydrochloride-10.0

Organism: Homo sapiens
Source: Enrichr library LINCS L1000 Chem Pert
Set type: genes differentially expressed after treatment with a drug or compound
Resource: https://clue.io/

Up-regulated or higher (111):
ABHD5, ABI2, ABL1, AGXT, AMDHD2, AMZ2, ANKRA2, APEH, APPBP2, ARID5B, ASAP3, ATP5PF, ATP6V0A2, AURKA, BAIAP2, BCL7C, C10orf95, C11orf71, C1orf116, C2CD2L, C2orf68, C2orf72, C6orf62, CA12, CAMK2B,
CAPN9, CCDC144A, CCND2, CCR1, CD4, CD7, CDS2, CEP104, CEP85, CHD7, CHRD, CHRDL1, CIZ1, CLTA, CLTB, COCH, CPNE6, DBH, DCLK1, DENND5B, DENR, DICER1, DNPH1, DR1, DYRK2,
DYRK4, DYSF, EFR3B, EGFR, EI24, EIF2B3, ELF5, ERBB2, ERBIN, ESRRA, FAM174C, FAM193A, GADD45A, GNB5, GRK6, H2BC4, HCG4B, HERC6, HLA-DQB1, INKA2, KAT7, KHDRBS3, L1CAM, LHFPL6, MAP3K4,
MPIG6B, MYLK, NFIB, NFKBIA, NMI, NUDCD3, ODAD2, ODR4, OGFOD2, P4HA2, PHGDH, PLS1, PNP, POU3F2, PRCP, PRKCI, PRKCQ, PRY, RAD50, RASL12, RASSF8, RBM26, SLC27A3, SMG7-AS1, SORBS3,
SPP1, STX1A, SZRD1, TAF1A, TBC1D9B, TEDC2, THEMIS2, VCAM1, VWA7, WASHC3, ZNF91

Down-regulated or lower (83):
CD33, BECN1, OR10J1, DHX29, XPNPEP2, KLK8, DDX4, PIK3C2B, CWH43, CCDC33, GUF1, ADM, GNPDA1, CDT1, CCDC106, DNAH17, NPR2, IMPDH1, HFE, IGF1R, EIF4A1, TOX4, FAM184A, FFAR2, MNAT1,
FZR1, SCP2, CTTN, JADE2, PAK6, NHLRC2, MTDH, KBTBD2, H2BC8, NR3C1, EPM2A, DOCK6, DDT, PSMB5, PRR15L, LSM14A, ZNF148, ALDH3B1, LMO4, ABCC6, AOX1, BFSP1, CMAS, TFDP1, INPP1,
ZNF768, PLA2G4A, ADK, BMAL1, TM4SF1, MTCL1, NOC2L, ARHGEF12, PCLAF, CREB3L1, DCPS, RAB3GAP1, KCNJ16, TRPV6, GNG11, CCHCR1, ALMS1, AGPAT1, EDA2R, CDKN1C, CCR2, APOBEC3G, B4GALT1, BIRC3, AKAP13,
IPO5, APOOL, HMBS, PDE4DIP, ATG9A, CAPZB, IQGAP1, BICD2
